Organism: Homo sapiens
Source: Enrichr library LINCS L1000 Chem Pert
Set type: genes differentially expressed after treatment with a drug or compound
Resource: https://clue.io/

Up-regulated or higher (69):
- ACSL3 (acyl-CoA synthetase long chain family member 3)
- ADA (adenosine deaminase)
- ATF5 (activating transcription factor 5)
- ATP2C1 (ATPase secretory pathway Ca2+ transporting 1)
- AURKA (aurora kinase A)
- BAMBI (BMP and activin membrane bound inhibitor)
- CAP2 (cyclase associated actin cytoskeleton regulatory protein 2)
- CBLB (Cbl proto-oncogene B)
- CCNB1 (cyclin B1)
- CCNB2 (cyclin B2)
- CDK19 (cyclin dependent kinase 19)
- CEP70 (centrosomal protein 70)
- CKS2 (CDC28 protein kinase regulatory subunit 2)
- CLDN18 (claudin 18)
- CLIC3 (CLIC family member 3)
- CTSH (cathepsin H)
- CXCL13 (C-X-C motif chemokine ligand 13)
- CYP51A1 (cytochrome P450 family 51 subfamily A member 1)
- DAPK1 (death associated protein kinase 1)
- DDIT4 (DNA damage inducible transcript 4)
- DHCR24 (24-dehydrocholesterol reductase)
- DLGAP5 (DLG associated protein 5)
- DLK1 (delta like non-canonical Notch ligand 1)
- DNAJA1 (DnaJ heat shock protein family (Hsp40) member A1)
- EFEMP1 (EGF-like fibulin extracellular matrix protein 1)
- EFHD1 (EF-hand domain family member D1)
- FKBP1B (FKBP prolyl isomerase 1B)
- GNAL (G protein subunit alpha L)
- HACD3 (3-hydroxyacyl-CoA dehydratase 3)
- HMG20B (high mobility group 20B)
- HMGCR (3-hydroxy-3-methylglutaryl-CoA reductase)
- HMGCS1 (3-hydroxy-3-methylglutaryl-CoA synthase 1)
- HSPA1A (heat shock protein family A (Hsp70) member 1A)
- HSPA4 (heat shock protein family A (Hsp70) member 4)
- HSPA8 (heat shock protein family A (Hsp70) member 8)
- HSPB8 (heat shock protein family B (small) member 8)
- HSPH1 (heat shock protein family H (Hsp110) member 1)
- KIF14 (kinesin family member 14)
- KIF20A (kinesin family member 20A)
- KIF2C (kinesin family member 2C)
- LAMP3 (lysosome associated membrane protein 3)
- LIMCH1 (LIM and calponin homology domains 1)
- MAOB (monoamine oxidase B)
- MSMO1 (methylsterol monooxygenase 1)
- MYH10 (myosin heavy chain 10)
- NEFH (neurofilament heavy chain)
- NISCH (nischarin)
- NMU (neuromedin U)
- NXN (nucleoredoxin)
- OSBPL9 (oxysterol binding protein like 9)
- P3H2 (prolyl 3-hydroxylase 2)
- PEG10 (paternally expressed 10)
- PIEZO2 (piezo type mechanosensitive ion channel component 2)
- PIK3C2B (phosphatidylinositol-4-phosphate 3-kinase catalytic subunit type 2 beta)
- PIR (pirin)
- RAB11FIP1 (RAB11 family interacting protein 1)
- RAPGEF2 (Rap guanine nucleotide exchange factor 2)
- SF3B1 (splicing factor 3b subunit 1)
- SIDT2 (SID1 transmembrane family member 2)
- SLC27A3 (solute carrier family 27 member 3)
- SLC2A3 (solute carrier family 2 member 3)
- SLPI (secretory leukocyte peptidase inhibitor)
- SQLE (squalene epoxidase)
- SYNPO (synaptopodin)
- TARP (TCR gamma alternate reading frame protein)
- TLK2 (tousled like kinase 2)
- TNNC1 (troponin C1, slow skeletal and cardiac type)
- WFS1 (wolframin ER transmembrane glycoprotein)
- ZMYND8 (zinc finger MYND-type containing 8)

Down-regulated or lower (78):
CXCL12, FAS, ELK3, MCM10, RPS4Y1, PLAT, CDC6, IER3, LIF, CD99, DNAJC12, PLAU, PHLDA1, SRPX, TMEM158, SPRY2, CD44, RRP12, DDX3Y, VCAN, TPSAB1, MCM4, DLC1, AGTR1, CCNE2,
CXCL8, CALML5, GRIA2, SNAI2, EREG, FOSL1, SLBP, GINS2, UBR7, REG1A, CDC45, F2RL1, ETV1, NT5E, CPA3, IFI16, MCM6, CHEK1, ACAT1, PRIM1, AREG, SFN, DUSP6, STC1, PSMG1,
ARL4C, G0S2, MCM5, MSH6, F3, KLF4, EIF1AY, RFC2, EPS8, CENPU, MAN1A1, MYO10, FABP5, STEAP1, EPHB2, GINS1, DTL, MTSS1, CEP15, ALDH1A3, MCUR1, PLAUR, MCM3, EMP1, SERPINE1,
PCNA, TGFBI, FXYD3

Gene list: LJP005 MDAMB231 24H-geldanamycin-0.12
